A549 PCI-34051 100NM 24H
Homo sapiens, Enrichr library Sciplex Drug Perturbation Signatures 2025

Set type: genes differentially expressed after treatment with a drug or compound
Resource: https://jaspar.elixir.no/

Up-regulated or higher (496):
FMN1, RHBDD2, NAA25, CD24, TBK1, EVPL, CAMKMT, GNAQ, IFT81, EIF4G3, PLOD2, ABHD12, TNKS, RBPMS, NFE2L2, GCNT2, GGCX, PA2G4, MINK1, UBC, AKR1B10, MIEN1, IGF2BP1, SLC31A1, PPP1R12A,
AKR1B1, LAMTOR4, PTGS2, YKT6, CENPC, ATRX, UGDH, PPP2R5E, DDOST, PSMA5, ABCC1, FADS2, KNOP1, CCND3, AGPAT2, HSP90AB1, EEIG2, EGFR, TMX1, RNFT2, S100A4, CD44, CNTN1, SLC7A6, CUEDC1,
SYNRG, FASN, TASOR2, SMAD5, GGA2, DLG5, MTHFD1, ENOX2, CENPK, PSMB7, UBR4, KPNB1, TEAD1, KMT2E, CPLX2, ZMYM4, ATXN2, MLF2, ZNF668, ULK2, CEACAM6, PAWR, LRP10, GLS2, CDK12,
PRG2, NMRAL1, FAM135A, S100A10, DSTN, BFAR, SNTB2, HMGB1, CCDC14, CLIP2, ZMYND8, TRIP12, RABEPK, SNRNP70, CAPN2, SERPINE1, MIMS2, LHFPL2, CDR2, SNX17, EYA3, LDLRAD3, UBAP1, OSBPL3, ERCC3,
HIF1A, LAMC1, TGOLN2, PRDM10, UBASH3B, NUCB1, KIF23, SCAPER, TAOK3, MAVS, NSD1, MPZL1, TNFAIP1, FOXK2, CEP20, ALDH1A1, DENND1B, TMEM115, CPNE1, SYNJ2, IL10RB, FOXK1, POLR2L, JUP, HSDL2,
KRT18, BLVRB, SOX9, DNMT3A, CYRIB, TMEM223, HEATR1, BRD1, ZNF254, EIF3B, LARP7, DGKG, PSPC1, MTHFD2, CLEC16A, PPP3CA, ZNF507, ARSD, RAB11FIP1, NKTR, SUCLA2, SPRED2, SCD, EXD2, GPX2,
SCAMP2, MAML3, MICU1, ARHGAP18, SAMD4B, PCDHB16, TRAM1, MOB1A, APIP, CBL, NMT1, ELOF1, TPD52L1, PPP5C, OPA3, MRPS25, TMEM65, L2HGDH, POLN, ZNF592, EIF4G1, PROCR, SHOC2, IFT52, ABCC2,
MYL6, GATAD2B, CLPTM1, ENAH, ATE1, NSUN3, DOCK10, YES1, SYBU, UBE2G2, SREBF2, KRT8, RHOA, PLEKHA6, CDKL5, CPEB2, PRKDC, SEC14L1, SCAMP4, INF2, PYGB, SEPTIN9, MAML2, PHF19, ACVR1B,
RUNDC1, UBE4B, PPA1, MYCBP2, SQSTM1, RTN4, CNTNAP3, MED13, C1D, PNPLA6, SLC6A6, SFSWAP, SLC35B4, GFOD2, HRNR, IMPA2, AARS1, ABL2, ITPRIPL2, PDS5A, INTS6, AREG, TKT, CCT3, KRT19,
ABTB3, SIK3, TRIB3, TMSB10, ITM2C, PIAS2, SPINT2, ALDH3A1, HSPD1, EXOC3, MMS22L, FAM107B, TMEM138, TPM4, SMIM44, GTF2E2, RPS20, NHP2, OSBPL10, MCTP1, CYB5B, EPB41, LRCH1, TTC1, SDCCAG8,
GORASP2, SIPA1L3, FBXL20, ARFIP2, RPS17, LDHA, HEATR5A, MIB1, TAOK1, ERRFI1, DOCK9, ALG8, GSPT1, DUSP5, EHD2, PBRM1, MGLL, FOXA2, TADA3, G3BP2, RNPS1, MAP7D2, DERA, ACTR3B, MYDGF,
SECISBP2, AKR1C1, EPB41L4A, QKI, ATXN1, PRKCI, GALNT1, TBC1D5, SYT1, MAFF, TM9SF3, GJD3, NARS1, CDC50A, AGPS, CNNM1, SYMPK, TCF7L2, MBNL1, LRP5, MUSK, TBC1D4, AHSA1, POLR1A, AGTPBP1,
USP32, BCL2L13, FLNB, RHOBTB3, NQO1, TAF1, CHST11, TRNT1, MAP2K2, SKAP2, SETBP1, CEP170, GPC6, RASEF, SLC7A5, PRRC2C, ANXA2, ACACA, PLIN3, PDE7B, UBAC2, ANXA7, TMEM245, PIK3C2A, CHRNA5,
MLLT10, OTUD7B, APTX, TNFRSF1A, ENO1, HDHD3, LACTB2, BSG, HOMER1, NPTN, SKIC3, PUS7, PAQR5, LTA4H, SART1, TMEM41B, RHBDD3, PTPRJ, VPS72, MARK2, DCAF6, ST8SIA4, IMMP2L, LY6E, GSTCD,
SLC27A4, ZFAND3, SPTBN1, TMEM248, PRXL2A, HIP1, TCF20, H3-3B, MDN1, SPOP, KIF9, SRPK2, CPNE4, LMF2, ATP2B1, AP4S1, IGF2BP2, PPP1CA, STRN, SETX, NAPEPLD, EIF3I, CLU, SNX19, FTL,
EPHX1, PKM, UBE2L3, KANK1, TFDP2, FGFR4, TTBK2, GRAMD1B, AACS, SENP7, NFIB, TRMT1L, HERC4, CNOT2, ATP8B1, SLC30A1, CD46, SOCS4, SYNGR2, FKBP2, ACTN4, POLA2, PLPP2, RTN3, UBE2O,
MYEOV, KRABD5, VGLL4, CLASP1, PPP1R13L, DIP2B, HACD3, MBOAT7, ABCG2, EPAS1, RPL22, SFTPA2, PPARG, COBLL1, PFN1, LPP, PLCXD3, NR6A1, LYRM4, KIF2A, SLC2A6, YBX3, DST, CYCS, GSTP1,
PLPP1, LIMS1, PTPRK, SLC39A11, CHCHD3, NUP107, AKT1S1, MSI2, GNAS, MLEC, WDR44, PRR12, RTF2, FXYD6-FXYD2, NCLN, IGFBP4, ATP1B1, RNF115, SOCS5, FAM222B, PTBP3, GALNT14, LURAP1L, TMEM97, PRAG1,
ACBD6, SOS2, TRIM44, UBL4A, SNF8, ELF3, RDH11, ARF3, NUAK2, UBE2H, PTGES3, CENPB, PITPNM2, CARMIL1, NCOR2, ARHGAP35, PTPN11, SEC11A, ID3, CYBRD1, LGALS1, USP9X, HECTD4, RSPO3, KPNA3,
KLHL2, ANXA4, RBM47, HDAC4, TRPC4AP, ARID4A, TUBGCP5, TRMT61B, SAE1, HSD17B12, ABTB2, LOC112694756, CASD1, EPHB4, SMIM13, GAPDH, TIMP1, RABEP1, HDLBP, WDR27, SLC2A13

Down-regulated or lower (500):
CNKSR3, ABL1, KDM4C, CLMN, AP3B1, ZNRF3, SINHCAF, IGF2BP3, ZBTB35, SLC23A1, PLAUR, ZNF609, SHANK2, PRELID2, GRN, SMOC1, ZZZ3, PRRC2B, RPL36, ZSWIM6, FBXL2, PATJ, ZNF644, MAGI3, TTC28,
MARCHF7, NUCKS1, GXYLT1, TMPRSS4, RPL35, PLCB4, CUX1, LARP4, PCGF5, RBL1, DAND5, ARHGAP26, EXT1, GIGYF2, BMPR1B, HECW1, PPP4R3A, GLG1, KHDRBS1, PAFAH1B1, DCAF10, TUBD1, SND1, RIN2, TSPAN14,
ZMYM2, PPP6R1, GGNBP2, MAP2K4, THRAP3, SMG6, CCNF, CFLAR, PGK1, TTC3, RNASE3, MTCL2, GNB5, BMPR1A, TPX2, MTPN, SH3D19, RBFOX2, RPL23A, RHOF, OPHN1, BRI3BP, NAMPT, TTC19, NR2F2,
MTMR3, LRRFIP2, HERC1, ERO1A, SLTM, LUC7L3, MDM2, APBB2, RBMS2, EPS8, PDLIM5, EML2, MARCHF6, ATP2A2, ZNF407, RNF19A, SEPTIN10, TMEM156, CANX, DENND5A, CENPE, WWOX, KIF13A, TPR, RORA,
SKP1, PRC1, FA2H, BRAF, KANSL1, DSTYK, FOCAD, GABPB1, MTCL1, RAI14, PDE7A, PLEKHA7, MRPL30, WWC1, HDAC8, TXNRD1, PHF12, PDE4D, SEPTIN7, ATG10, SCAF8, MORF4L1, WTAP, FAM168B, PM20D1,
NRG1, MACF1, SMG1, PDE10A, DDX5, MUC5B, RHPN2, RPL19, WDR82, PTEN, ATAD2B, MACROH2A1, CA12, RBM39, ACACB, EVI5, PCYOX1, GAB2, FER, DMXL2, PPP3CB, NUMB, MPP3, ZNF346, NR4A1,
ALDH3A2, CREB3L2, XPR1, TFCP2, CCDC91, ARHGEF28, GPCPD1, TPM3, AQR, USP3, NCOA2, EHBP1, RABGAP1, ROBO1, DSPP, ITGA3, AP2B1, PRKCA, PREPL, GMDS, SEC23A, MYO5A, ETFA, KDM5A, LRP12,
B4GALT1, UGGT1, RPL8, ASPM, VCAN, PDE3A, HERC2, EFNA5, URI1, PPP2R5C, LPGAT1, ZFX, TOP2A, ARIH1, FCHSD2, EPRS1, TAF15, FGD4, SLC20A2, CSGALNACT1, ADNP, TUT7, VSIG10, RPL18, VPS13B,
ITFG2, SLC3A2, AATF, NTRK3, ARHGAP11B, ITGB1, PDK4, DTD1, CEP55, MAP4, COL4A4, ERBB3, ZNF652, STXBP5, CPNE8, ABCC3, BAZ1B, DCBLD2, PEX14, IPO7, BCAS3, SPAG1, ANTXR1, DENND11, XPO1,
RAB6A, PLS3, NUMA1, KRT81, SRSF7, CORO2A, SNRPB, RPS18, IREB2, POGZ, OGA, CP, METTL16, QSER1, RNASEH1, C2CD5, PRTG, TET3, NPEPPS, LARP1, LIMCH1, SLC4A2, CATSPERB, RALGAPB, VDAC2,
WDR26, TENT4B, EIF3H, CREM, P4HB, GTPBP4, POLA1, IGF1R, CLASP2, CEP290, PMEPA1, SEMA3A, FOXO1, MUC5AC, CACNA2D1, TBC1D22A, AIG1, GSR, EIF5B, VPS13C, RBL2, TACC2, ZNF518A, CYP24A1, ANKRD27,
SMAD2, NCOA3, TM4SF1, CDC42SE2, PTPRS, LIMD1, ATP5MC2, EZR, GALNT15, SLC2A3, COL5A2, MEGF9, RPS16, PUM2, RPL13A, ARPC2, DIAPH3, TNRC6A, RRBP1, MTFMT, CENPP, LCLAT1, GPRC5A, YWHAZ, ARID4B,
RPS6, MLPH, FAF1, RACK1, TSG101, THSD7A, BICC1, NEO1, RPS3, COQ10B, RBM15, SLC25A37, AFF4, LRBA, TBX18, EML4, WDR59, CERS6, AKAP10, C1RL, LSM14A, MRPL13, HDGF, YWHAQ, RAP1B,
ELF2, HIPK2, RICTOR, VRK2, CELF1, COL4A5, AKT3, ERC1, ACLY, KRT7, GPRIN3, SBF2, PLCH1, BIRC6, ATP1B3, FBL, NEB, FAM120A, CAP1, CDK6, SMCHD1, UBA2, KMT2C, AGR2, CCND1,
NBEA, IGFBP3, ZBTB20, BHLHE40, MPRIP, MYADM, MRTFA, BASP1, TRA2A, KNTC1, WDR43, ZMIZ1, ADGRG6, RPL10A, CACNA1D, EIF4G2, CAMK2D, MGA, RRAS2, LGR4, MNAT1, PTK2, PHC3, RAB1A, HNRNPL,
ASH1L, ALDH2, CDC73, GABRB3, DAPK1, CDC42BPA, GPATCH8, SPIRE1, PCMTD1, MAST4, WIPF2, FMNL2, STRN3, ITSN2, USP36, FAR1, LONP2, KMT5B, MED13L, TGFBR2, RPSA, JADE1, RPS2, MORC4, POLR2A,
PCNX2, UCK2, KYNU, WWP1, COA1, ARHGAP11A, NCOA1, CPEB4, MRTFB, CSNK1A1, DCP1A, HM13, FBXO17, DOCK1, SLC38A1, SLC7A11, KSR1, ILRUN, SMG7, DNM2, SLC41A2, SLC35F3, FHIT, SLC12A2, PTGES2,
PRKCE, TRPM7, RPLP1, TMOD3, MTUS1, TAF2, DHDDS, SCLT1, PHTF2, PEBP1, DHX57, NFX1, OLA1, KDM5B, MKI67, FN1, LMNB2, MAU2, MYO1E, PDE8A, GALNT11, PDE4B, SH3KBP1, SNX5, CEP89,
GOLGA4, HSP90B1, POU2F1, SLC22A3, RSF1, RPH3AL, PARP4, SPTAN1, COG4, TNRC18, BMPR2, C2CD3, WIPF1, CTTN, USP54, RASSF3, TPT1, EIF4B, COMMD1, AGAP1, PKP4, ABHD3, SPAG9, SCN9A, ASCC3,
VCL, ARL15, NFATC3, FLNA, NOP58, CDK13, COX8A, PAPPA, RNF216, GCLM, ZRANB3, VPS54, PSD3, TFPI, OSBPL8, STYXL1, TGFBI, BABAM2, CENPF, THSD4, H1-10, RBMS1, CTPS2, RAB11FIP3, ARID2
